Silenced gene: ACBD7
Species: Homo sapiens
Database: CM4AI KOLF21J CRISPRi Gene Perturbation Atlas, Harmonizome

Up-regulated genes (232):
AADACL3, ADAMTSL5, ADAT3, ADIRF, ADO, ADRB1, AGR2, AGXT2, AIFM3, ALPK2, ANAPC2, ANGPTL3, AP5S1, AQP3, ARL2, ATRAID, B4GALNT2, BHLHA9, BMP2K, BTBD16, C11orf97, C17orf78, C22orf31, CALR3, CAMTA2,
CAPS, CASS4, CATIP, CBY2, CCDC17, CCDC89, CCNB3, CCR4, CCT5, CD177, CD274, CD5, CD81, CFAP47, CFAP90, CGB3, CHCHD10, CIB1, CMTM2, COX4I1, COX7A1, CPA2, CPSF7, CREB3L1, CST1,
CUEDC1, CXCL16, DENND4B, DGCR6, DIDO1, DPM3, DPRX, DRC10, DUSP26, DYNAP, DYNLT4, DYRK1A, EGR2, EIF4E1B, EIF4H, EIPR1, ENPP6, EOGT, EPHA10, EPO, EVA1A, EXOSC6, F13B, FADS6, FAM209A,
FGF8, FYB1, GABRR1, GALC, GBA3, GGT6, GJB3, GNG8, GOLGA6C, GOLGA8M, GPR83, GRIA2, GTSE1, GZMM, HMGA1, HNRNPL, ID2, IL37, INSM1, IQCF3, IRF7, IRGM, KCNA6, KCNE1, KCNJ5,
KCNJ9, KIF2B, KLLN, KLRK1, LGALS7B, LILRB3, LOC102724877, LRRC55, LRTM3, LVRN, LYG2, MAG, MC1R, MEOX1, MOS, MROH5, MTHFD2, MYH2, MYL12A, MZB1, NOX3, NPAT, NR0B1, NUAK1, NUGGC,
OR4D9, OR52K1, OR56B2, OTUD6B, OVOL1, P2RX3, P2RX7, PADI2, PADI6, PAPOLB, PARP10, PCDHA7, PCDHGA9, PCDHGB4, PDAP1, PDE1B, PDE6C, PGA5, PGPEP1, PHGDH, PHOSPHO1, PIGA, PLGLB1, PODN, POLR3D,
POPDC2, PRDM12, PRELP, PRG2, PROZ, PRRT1B, PRRT4, PRSS2, PRSS21, PTCRA, PTGER2, PTPN13, PTPRH, PYY, R3HDML, RAB7B, RAD21L1, RAD23B, RASL10A, RASL11B, RDH13, RGS8, RILPL1, RNF181, RPS4X,
RSAD1, RTN4, SACK1A, SBSN, SERPINB4, SGPP2, SLA2, SLC22A24, SLC22A3, SLC25A6, SLC30A4, SLC38A4, SLC44A4, SLC46A3, SLC6A3, SMARCC1, SMIM45, SMS, SMURF1, SNX21, SOD2, SOWAHA, SPMIP11, SPTBN5, SULT1A4,
TAS1R1, TBX20, TCAF2, TCP11, TDRD10, TGM2, THRSP, THSD1, THUMPD1, TMEM168, TMEM59L, TMPPE, TMPRSS11A, TMPRSS11F, TMPRSS3, TNFRSF11B, TNFRSF9, TOMT, TPSB2, TYR, UBOX5, UGT1A8, UROC1, USP6NL, VCL,
WFDC9, YIPF5, ZFP92, ZNF703, ZNF704, ZNF705D, ZNF835
